Procaine-2500 mg/kg in Water-Rat-Heart-5d
Rattus norvegicus, Enrichr library DrugMatrix

Set type: genes differentially expressed in rat or human cells and tissues after a compound
Resource: https://ntp.niehs.nih.gov/drugmatrix/

Up-regulated or higher (279):
Trim35, Kat2b, Sdcbp, Ccl5, Myh9, Htra3, Selenop, Alpk3, Per1, Adamts1, Lmcd1, Eln, Gsta2, Fcgrt, Cycs, Rpl10, Gpc1, Asxl1, Itga8, Serbp1, Ctnnbl1, C1qc, Hmox1, Myh11, Tnnt2,
Hadhb, Ldha, Khdc4, C1qb, Rnase4, Cryab, Pdlim3, Ube2b, Hacd2, Rcan2, Fasn, Sparcl1, Macroh2a1, Ndufa10l1, Psme1, Vwf, Exosc4, Anxa5, Cs, S100a4, Rack1, Herpud1, Apoe, Ackr3, C19h1orf198,
Hmga2, Diaph1, Tmed9, Atp5mc2, Inhbe, Dot1l, Calm2, Txnip, S100a9, Timm23, Sorbs2, Csrp3, Ucp2, Aoc3, Gstp1, Slc22a1, Nipsnap1, Fth1, Fkbp1a, Hspb8, Depp1, Fh, Mllt6, Lhcgr, Med25,
Stat3, Snrpel1, Ndrg4, Ppm1a, Kmt2b, Sln, Dcn, Prdx2, Scn4a, Gpihbp1, Wbp2, Kdelr1, Slain2, Gda, Fgf9, Penk, Acta1, Ptgis, Eif4a1, Ddc, Fstl1, Pdlim1, Lhfpl6, Ccn2, Alas1,
Bag3, Gadd45a, H1f0, Gpx3, Tacr1, Pnpla2, Nedd4, Ccng1, Sesn1, Sult1a1, Mtus1, Scn1b, Vim, Ghdc, Lyve1, Selenow, Abra, Nek7, Hspa8, Col4a5, Zfp36l2, Ramp2, Fhl1, Map1a, Ppp2ca,
Cltc, Psmd2, Tln1, Rps19, Wbp1l, Dab2ip, Nedd8, Cd36, Srsf5, Ifngr1, Klf9, Ndufb10, Dsp, Ppp3r1, Stt3b, Tle5, Npy, Popdc2, Zfp36, Bzw2, Tob2, Hrg, Vps25, Dusp11, Ldhb,
Rela, Atp6v1f, Capg, Cd63, Retsat, Ltap1, Ppfibp1, Clu, Glul, Pecr, Actn2, C1qa, Mfn2, Uqcrc2, Cops4, Scn7a, Fmc1, Cdkn1a, Nnt, Urod, Adora3, Agrn, Esam, Tpt1, Aldh3a2,
Dkk3, Nlgn2, Jam2, Tmem212, Gclm, Nptxr, Furin, Xirp1, Ap2m1, Eif4ebp1, Vps51, Cnn1, Mdh2, Mxd4, LOC120101643, Clns1a, Thbs4, Fbln5, Resf1, Hspb7, Gfpt2, Cebpd, Anxa1, Pde4dip, Cox5a,
Mmp2, Fgl2, Cidea, Enc1, Ccdc80, Tnfrsf12a, Pfkm, Ldhal1, Atf3, Ivns1abp, Mfap5, RGD1561181, Use1, Flna, Coq3, Cog2, Nudt4, Sik1, Eef2, Col4a1, Rbm39, Obscn, Tagln, Lamb2, Hipk1,
Rheb, Tarbp2, Slc25a3, Rcn3, Tns1, Plat, Mypn, Srsf11, Kank1, Nrbp2, Tpm2, Chchd3, Npm1, Abi3bp, Pmp22, Ankmy2, Mgp, Slc4a3, Ccn3, Slu7, Gem, Bola1, Med1, Rps15, LOC100125365,
Glod5, Pdk4, Tagln2, Clic5, Hrc, Tyrobp, Ctla2a, Cox6a2, Serping1, Dennd5a, Pdgfc, Cdipt, Pkp2, Klc1, Eif5, Ppm1b, Spsb1, Smad5, Csrp1, Mdh1, Lgals3, Tppp3, Arap1, Sod1, Sh2d3c,
Slc4a1ap, Sec31a, Sorbs1, Tmed2

Down-regulated or lower (321):
Acaa2, Acadl, Acadm, Acads, Acadvl, Acat1, Agl, Aifm1, Akap17a, Akap4, Akr1a1, Akt1, Alas2, Aldh6a1, Alkbh3, Amfr, Anapc11, Anapc2, Apln, Apoo, Aqp7, Arf4, Arhgap21, Arid2, Arl8b,
Atp1b1, Atp5f1a, Atp5f1c, Atp5f1d, Atp5mc1, Atp5mc3, Atp6v0b, Atp6v1c1, Babam2, Banf1, Bckdhb, Bmal1, Btbd1, Btf3, C18h18orf32, C1qbp, C20h6orf136, Ca14, Card19, Cavin1, Cavin2, Cavin3, Ccnd2, Cct2, Cd74,
Cfl1, Chordc1, Chpt1, Ciao2a, Cisd1, Clp1, Clpx, Clta, Cmbl, Coa5, Col2a1, Cox10, Cox14, Cox7a2l, Cox7b, Cox8b, Crat, Csde1, Cstb, Ctnnal1, Cul3, Cxxc5, Decr1, Dhrs11, Dnajb6,
Dnpep, Doc2g, Dram2, Dusp3, Echs1, Eef1b2, Eef1g, Ehd4, Eif3g, Emc2, Esd, Etfb, Ets2, Fabp4, Fam120a, Fam162a, Fam89b, Fech, Fhl2, G0s2, Gbe1, Gja1, Glrx3, Gnb1, Guk1,
Habp4, Hadh, Hbs1l, Hcfc1r1, Hdac7, Hdip1, Hhatl, Hibadh, Hmgb1, Hopx, Hsbp1, Hsd17b10, Hspa5, Hspb3, Hspb6, Hspe1, Hypk, Ibsp, Id3, Igfbp5, Immt, Iqsec2, Itga7, Kcna2, Kgd4,
Kmt5a, Kpna3, Krcc1, Lage3, Lamb1, Lamp1, Lamtor2, Lamtor3, Larp4b, Ldaf1, Ldb3, Lgals1, Lias, Lix1l, Lman1, LOC100910558, LOC685548, LOC690109, Lrrc4b, Lrrfip2, Macrod1, Mag, Manf, Mcee, Mcrip2,
Memo1, Micos10, Mims1, Mlip, Mpc1, Mrfap1, Mrpl28, Mrpl4, Mrpl41, Mrpl45, Mrpl53, Mrps12, Mrps14, Mrps16, Mrps24, Mrps25, Mrps28, Mrps30, Mrps35, Mrps5, Mrps7, Mrps9, Mtch2, Mtmr2, Mtx2,
Myadm, Myl3, Mylk3, Nap1l4, Napa, Ndufa3, Ndufa5, Ndufaf8, Ndufb11, Ndufb5, Ndufb7, Ndufb8, Ndufs2, Ndufs6, Ndufs7, Ndufv2, Nexn, Ngdn, Nit1, Nrep, Ntmt1, Nudt3, Orai1, Osbpl9, Pacc1,
Pacsin2, Pacsin3, Pcbp1, Pdp1, Pfdn1, Pfdn5, Pgam1, Pgap6, Pgk1, Phb2, Pitpnb, Pkig, Plec, Pln, Plpp7, Pmm2, Pmvk, Pole4, Ppa1, Ppp1r14c, Ppp1r3c, Ppp2cb, Prph, Psenen, Psma1,
Psma5, Psmb4, Psmb7, Psmd13, Ptpn11, Pts, Puf60, Pxdn, Pxmp2, Pyroxd2, Qki, Ran, Rangrf, Rbbp7, Rhot1, Rnf10, Rnf114, Rpl12, Rpl23, Rpl29, Rpl32, Rpl35a, Rps11, Rps17, Rps20,
Rps3a, Rps8, Rsad2, S100a16, Samm50, Sar1b, Scp2, Sdhb, Sdhd, Septin4, Serf2, Sgcb, Sh3bgr, Slc12a7, Slc25a4, Slc38a2, Smap2, Smpd1, Snrnp27, Snw1, Sox18, Sparc, Spink8, Spop, St3gal6,
Stmn1, Sub1, Suclg1, Dst, Swi5, Tardbp, Tbca, Tcea3, Tceal8, Tfrc, Tigar, Timm10, Timm17a, Timm21, Tmcc2, Tmem11, Tmem126a, Tmem134, Tmem147, Tmem204, Tmem256, Tmem38a, Tmem50b, Tnni3, Tomm20,
Tpm1, Trim72, Tsc22d4, Tubb4b, Txlnb, Uba3, Ube2g1, Ugp2, Uqcc2, Uqcrh, Usp5, Vdac2, Wdr1, Wdr83os, Wsb2, Ybx1, Ywhag, Zeb1, Zfand6, Zfp330, Zfp36l1
